Gene list: Bestatin (hydrochloride)_CHP-212
Species: Homo sapiens
Database: Harmonizome dataset Tahoe Therapeutics Tahoe 100M Perturbation Atlas
Description: Bestatin (hydrochloride) perturbation in CHP-212 cell line (Tahoe Therapeutics)
Set type: drug perturbation
Association: gene-drug perturbation associations by differential expression of gene following drug perturbation
Measurement: gene expression by RNA-seq

Increased expression (100):
HSP90B1, VCL, LPIN1, HSPA5, HSP90AB1, SPTBN1, AKAP12, OGA, NFE2L1, HNRNPA1, HMGB2, CANX, APP, LGR5, EIF4B, NAMPT, PDIA6, KCNIP4, ARID5B, MBNL2, VGF, MYH9, CCNL1, AUTS2, KDM3A,
MLLT10, MYCN, TANC2, DDIT4, LRBA, ASCC3, PPP1R15B, MCL1, DNAJC5, ZMAT3, DDX3Y, EEF2, PLPP1, HIVEP2, STK38L, TPM4, DDR2, TAF1D, MYO9A, YTHDC1, SEPTIN2, AHNAK, GREB1, NPM1, APTX,
MYL6, HSPA9, ANP32A, HERPUD1, TNPO1, NUFIP2, COL3A1, NFKBIA, SGMS1, GARS1, CEMIP2, UBA6, CASC3, DLC1, CTNND1, HUWE1, PFKFB3, SOD2, XPO1, KDM4C, CCDC47, CALU, ADARB1, PDLIM5, SRSF1,
RIOK3, ATP2A2, PDIA4, FERMT2, PHF3, DYNC1H1, ADAMTS1, RAP1B, ANKRD17, ARB2A, SPARC, HSPA8, HOOK2, NUMA1, DNAJC3, SLMAP, CD164, CFDP1, HYOU1, APOLD1, XRN1, RPS18, ELOVL5, CAMKMT, FNIP1

Decreased expression (100):
- IGF2 (insulin like growth factor 2)
- GAPDH (glyceraldehyde-3-phosphate dehydrogenase)
- VIM (vimentin)
- GULP1 (GULP PTB domain containing engulfment adaptor 1)
- RPL23 (ribosomal protein L23)
- RPS6 (ribosomal protein S6)
- TMSB10 (thymosin beta 10)
- RPL19 (ribosomal protein L19)
- COL1A1 (collagen type I alpha 1 chain)
- LRFN5 (leucine rich repeat and fibronectin type III domain containing 5)
- NUCKS1 (nuclear casein kinase and cyclin dependent kinase substrate 1)
- THSD4 (thrombospondin type 1 domain containing 4)
- ACTG1 (actin gamma 1)
- GNAS (GNAS complex locus)
- RPL35A (ribosomal protein L35a)
- CRH (corticotropin releasing hormone)
- LSAMP (limbic system associated membrane protein)
- MEIS2 (Meis homeobox 2)
- TOMM20 (translocase of outer mitochondrial membrane 20)
- RPL37A (ribosomal protein L37a)
- TBX2 (T-box transcription factor 2)
- RPLP1 (ribosomal protein lateral stalk subunit P1)
- BPTF (bromodomain PHD finger transcription factor)
- TRIO (trio Rho guanine nucleotide exchange factor)
- DCAF7 (DDB1 and CUL4 associated factor 7)
- PTPRD (protein tyrosine phosphatase receptor type D)
- NRG1 (neuregulin 1)
- TPT1 (tumor protein, translationally-controlled 1)
- PTMA (prothymosin alpha)
- IFI16 (interferon gamma inducible protein 16)
- SYT1 (synaptotagmin 1)
- KLHL13 (kelch like family member 13)
- H3-3B (H3.3 histone B)
- RBMS3 (RNA binding motif single stranded interacting protein 3)
- B2M (beta-2-microglobulin)
- RPL38 (ribosomal protein L38)
- SMURF2 (SMAD specific E3 ubiquitin protein ligase 2)
- RPL7A (ribosomal protein L7a)
- ROBO2 (roundabout guidance receptor 2)
- PSD3 (pleckstrin and Sec7 domain containing 3)
- BMPR2 (bone morphogenetic protein receptor type 2)
- S100A9 (S100 calcium binding protein A9)
- FNBP1 (formin binding protein 1)
- RPS24 (ribosomal protein S24)
- RPS25 (ribosomal protein S25)
- TEAD1 (TEA domain transcription factor 1)
- RPL13A (ribosomal protein L13a)
- DNM3 (dynamin 3)
- CALD1 (caldesmon 1)
- RPL27 (ribosomal protein L27)
- TMTC2 (transmembrane O-mannosyltransferase targeting cadherins 2)
- MEF2A (myocyte enhancer factor 2A)
- NRP1 (neuropilin 1)
- NFAT5 (nuclear factor of activated T cells 5)
- MAP1B (microtubule associated protein 1B)
- ZNF804A (zinc finger protein 804A)
- RPS19 (ribosomal protein S19)
- GATA3 (GATA binding protein 3)
- SOX4 (SRY-box transcription factor 4)
- LUC7L3 (LUC7 like 3 pre-mRNA splicing factor)
- RPS21 (ribosomal protein S21)
- PTPRK (protein tyrosine phosphatase receptor type K)
- APPBP2 (amyloid beta precursor protein binding protein 2)
- S100A6 (S100 calcium binding protein A6)
- RPL34 (ribosomal protein L34)
- TPI1 (triosephosphate isomerase 1)
- PDE3A (phosphodiesterase 3A)
- MAP3K1 (mitogen-activated protein kinase kinase kinase 1)
- SLC25A37 (solute carrier family 25 member 37)
- RPL37 (ribosomal protein L37)
- RHOBTB3 (Rho related BTB domain containing 3)
- RPLP0 (ribosomal protein lateral stalk subunit P0)
- PRRC2C (proline rich coiled-coil 2C)
- ZBTB20 (zinc finger and BTB domain containing 20)
- SMARCC1 (SWI/SNF related BAF chromatin remodeling complex subunit C1)
- PCDH9 (protocadherin 9)
- EIF4A1 (eukaryotic translation initiation factor 4A1)
- N4BP2L2 (NEDD4 binding protein 2 like 2)
- ATRX (ATRX chromatin remodeler)
- RPL26 (ribosomal protein L26)
- PACS1 (phosphofurin acidic cluster sorting protein 1)
- MX2 (MX dynamin like GTPase 2)
- SLC16A3 (solute carrier family 16 member 3)
- SCAF11 (SR-related CTD associated factor 11)
- RPS16 (ribosomal protein S16)
- RPS14 (ribosomal protein S14)
- NALF1 (NALCN channel auxiliary factor 1)
- UBE2D2 (ubiquitin conjugating enzyme E2 D2)
- RPL28 (ribosomal protein L28)
- FBXO11 (F-box protein 11)
- PDZRN3 (PDZ domain containing ring finger 3)
- SBF2 (SET binding factor 2)
- PABPC1 (poly(A) binding protein cytoplasmic 1)
- DNAH14 (dynein axonemal heavy chain 14)
- TAS2R14 (taste 2 receptor member 14)
- IER3 (immediate early response 3)
- RPLP2 (ribosomal protein lateral stalk subunit P2)
- RPS29 (ribosomal protein S29)
- BICD1 (BICD cargo adaptor 1)
- SCG2 (secretogranin II)
